Organism: Mus musculus
Source: Enrichr library RNAseq Automatic GEO Signatures Mouse
Set type: genes differentially expressed between conditions of a GEO RNA-seq study

Up-regulated or higher (250):
2900026A02Rik, Acsl5, Actn1, Add2, Adgrb1, Adgrb2, Adora1, Adra1d, Agap2, Ak5, Arf3, Arhgap39, Arnt2, Asphd2, Atp6v0c, B3gat1, B4galnt1, BC029722, Bdnf, Begain, Bok, Btbd9, Hpca, Cacna1h, Cacnb1,
Cacng8, Caly, Camk2a, Camk2b, Camkv, Cbarp, Ccbe1, Ccdc32, Celf5, Cers1, Chchd6, Chd5, Chn1, Chpf, Chrm1, Chst1, Clstn2, Cnih2, Cnih3, Cpe, Cpne4, Cpne6, Cracdl, Creg2, Crlf1,
Ctxn1, Cx3cl1, Cyp46a1, D130043K22Rik, D430019H16Rik, Dact3, Dgat2, Dkk3, Dlgap2, Dmtn, Dpf1, Dusp18, Dync2i2, Efna3, Ehmt2, Elfn2, Eml2, Enc1, Entrep2, Epha4, Epha6, Epn1, Erc2, Eri3, Faah,
Fam131a, Fam163b, Fam81a, Fbll1, Fbxo2, Fbxo31, Fbxo34, Fbxo41, Fmnl1, Foxg1, Gabarapl1, Gabrg3, Gas2l1, Gfra4, Gm10146, Gm10177, Gm20683, Gm7336, Gmpr, Gpc1, Gpc5, Gpi1, Gpr12, Gpr26, Grin2b,
Grm7, Guk1, H2-DMa, Hpcal4, Hrk, Hs3st4, Hspbp1, Icam5, Il34, Ildr2, Kalrn, Kcnh3, Kcnip2, Kcnj4, Kcnn1, Kcnt2, Kctd13, Kctd4, Khdrbs3, Kifc2, Kifc3, Ksr1, Limd2, Lmo4, Lmo7,
Lrfn2, Lrrtm1, Lrrtm4, Ly6h, Lypd1, Matk, Mical2, Mmd, Mmp17, Morn4, Mpp2, Mpped1, Mrtfb, Mtfp1, Myo5b, Nat14, Ncdn, Nell2, Neto1, Neurl1a, Neurl1b, Neurod6, Nphp4, Npy, Npy1r,
Nr4a3, Nrgn, Nrp1, Nsf, Nsg2, Nsmf, Ntsr2, Olfml2b, Orai2, Otub2, Panx2, Pcdh1, Pcdh8, Pcsk1n, Pde2a, Pitpnm2, Pkig, Pld3, Plekhg5, Plk2, Ppm1e, Ppp1r3g, Prickle2, Prkar1b, Psd,
Psmb10, Ptk2b, Ptpn5, Ptprn, Pxdn, Rab40b, Rangap1, Rap2b, Rapgefl1, Rasal1, Rasl10a, Raver2, Rgs4, Rhof, Rimbp2, Rin1, Cck, Rnf157, Rps12, Rps2-ps10, Rps6ka4, Rtn4rl2, Ryr3, Scn3b, Sec14l2,
Sema6b, Septin9, Serpina3n, Sgsm2, Shisa7, Slc17a7, Gda, Slc39a3, Slc7a4, Slitrk3, Snph, Sowaha, Spata2l, Spns2, Sprn, Src, Sstr4, St6galnac5, Stk32c, Stoml1, Strn4, Stum, Stxbp6, Sult4a1, Susd4,
Svop, Syn1, Syn2, Syngr3, Synpo, Syt16, Syt5, Tamalin, Tmem121b, Tmem132b, Tmem151a, Tmem179, TMEM28, Traip, Uba52rt, Uchl1, Unc5a, Vgf, Vxn, Wasf1, Wdr17, Wipf3, Ywhag, Zdhhc23, Znhit2

Down-regulated or lower (250):
Tcf12, Dipk2a, Nfia, Ccnl1, Phtf2, Foxn3, Ebf1, Cep76, Kdm6a, Syne2, Fam107b, Kank2, Cdh22, Kcng4, Dpy19l4, Rps6ka3, Gm17131, Grid2, Gabpb2, Ptprr, Nkain1, Ebf3, Slc1a6, Kif13a, Hif1a,
Ntn1, Zranb1, Rif1, Zic5, Cbln1, Prpf38b, Gm17132, GM21962, Luc7l2, Il20rb, Ppfia1, GM11518, Tbc1d4, Cep126, GM21750, Atrx, Fam76b, Galnt15, Zfp521, Rfx7, Trim62, Pou2f1, Clk1, Fzd7, Paxbp1,
Git2, Angpt1, Reep3, Stk32a, Fam13a, Pkib, 9930111J21Rik2, Gm38393, LHFP, Haus3, Gng13, Mybpc3, Neto2, Vezf1, Dek, Ptpn22, Astn2, Khnyn, H3f3a, Phf20l1, Ank1, Mindy2, Washc2, Mcc, Optn,
Tcp11l1, Atp2a3, Kcnk3, Ntn4, Tmtc2, Wif1, Pura, Nipbl, Galnt13, Arhgef33, Boc, Meis1, Zfp397, Ca8, Rps6ka1, Eps8l2, Tspan11, Amer2, Nae1, Trp53inp1, Pcp2, Pax3, Ubxn7, Mtus1, Plekhd1,
Slc4a4, Cspp1, Skor1, Cacng2, Eps8, Usp3, Zfp658, Zic4, Pxn, Yes1, Il16, Fat1, Rassf4, Abhd17b, Pvalb, Ccdc50, Pax6, Kcnj12, Gabra6, Styx-ps, En2, Cep72, Nkd1, Fam135a, Nyap2,
Casq2, Jarid2, Lhx1, Zic2, Nrk, Kat6a, Dip2b, Sned1, Snapc3, Smc4, Slc22a15, Gpr63, Mpp7, Slc22a4, Mob3b, Brpf1, Zfp26, Pik3r3, Foxn2, Sla, Cdc42bpg, Rbm25, Asph, Jmjd1c, Glce,
Zfp266, Gm42927, Msi2, Prpf40a, Atl2, Mmp24, Fat2, BC005561, Ccne2, Spag5, Arl4a, Fgf9, Zfp385c, Zfp329, Pde1c, Mab21l1, Chd7, Ppp1r17, Camk2d, Ndst3, Timp4, Zbtb37, Galnt7, Shf, Tmpo,
Ccdc88a, Gprc5c, Pde5a, Ttll5, Grm4, U2surp, Ankrd12, Appl2, Rbms1, Tfap2b, Kitl, Kat2b, Mysm1, Pan3, Zfp292, Barhl2, Zfp729a, Map3k1, Zbtb46, Tut4, Fgd4, Afap1l2, Myt1, Exph5, Cnot6,
Lin7a, Esrrg, Fgf7, Stk17b, Neurod1, AF529169, 6430571L13Rik, Stag1, Pde3a, B3gnt5, Peli2, Ptchd4, Btg1, Inpp5a, Chn2, Gdf10, Epb41, Lurap1, Ebf2, Arid4b, Zfx, Pde3b, Trmt9b, Gm42785, Zfand5,
Cnksr3, Cerk, Rgs8, Tshz1, Akap12, Alms1, Lnx2, Grik2, Calb1, Syt2, Unc13c, Rflnb, Cdkn1b, Syt12, Igsf10, Gria4, Sema3d, Cbln3, Chpt1, Rgl3, Steap2, Cnpy1, Olfm3, Gcnt1, Top2b

Gene set: Dysregulates Neighboring Galnt17 Auts2 GSE132684 2
Study: GSE132684
